Gene list: c-Kit-IN-1_HT-29
Species: Homo sapiens
Database: Harmonizome dataset Tahoe Therapeutics Tahoe 100M Perturbation Atlas
Description: c-Kit-IN-1 perturbation in HT-29 cell line (Tahoe Therapeutics)
Set type: drug perturbation
Association: gene-drug perturbation associations by differential expression of gene following drug perturbation
Measurement: gene expression by RNA-seq

Increased expression (100):
TXNRD1, EXT1, HSPH1, ABTB2, TSC22D2, NAMPT, HSP90AB1, HSPA8, PDZD8, SQSTM1, FRMD5, HSP90AA1, HNRNPA2B1, DCBLD2, NUP58, ADARB1, MACC1, FHIP1A, SAMD4A, CXCL8, LAMB3, NCKAP1, RASEF, PCDHB16, LDHA,
TRIO, TNPO1, HIVEP2, PLEC, ASPH, SIK3, TAF1D, SPAG9, SPTBN1, FOXO3, NCEH1, SLC7A11, MKI67, MGAT5, TOP1, TFRC, RAB7A, IPO7, BIRC3, OGT, SMAD3, OLA1, EMP1, CRY1, AXIN2,
RND3, ANXA1, ATP13A3, SLTM, NTN4, MYO5B, GCLM, NFKB1, CLIP4, HNRNPA1, RRAS2, GSK3B, TRPM7, ELL2, ARRDC3, EEPD1, SYNCRIP, SOD2, TLE4, PCSK5, EREG, EZH2, HUWE1, FOSB, SLMAP,
EIF4A2, PELI1, FAM135A, C3orf52, USP3, STX3, PRKDC, SGMS2, LRPPRC, KITLG, SDCBP, TNFAIP3, MIMS1, UBQLN1, PSMD11, KDM3A, DYRK1A, WAC, FAR1, EWSR1, PRR5L, MCTP1, ELOVL7, GRB10, GARS1

Decreased expression (100):
- RPS6 (ribosomal protein S6)
- HSP90B1 (heat shock protein 90 beta family member 1)
- MYH14 (myosin heavy chain 14)
- FTH1 (ferritin heavy chain 1)
- PTMA (prothymosin alpha)
- SLC12A2 (solute carrier family 12 member 2)
- NDRG1 (N-myc downstream regulated 1)
- FTL (ferritin light chain)
- HSPA5 (heat shock protein family A (Hsp70) member 5)
- RPLP1 (ribosomal protein lateral stalk subunit P1)
- ZBTB20 (zinc finger and BTB domain containing 20)
- LYZ (lysozyme)
- GAPDH (glyceraldehyde-3-phosphate dehydrogenase)
- TMSB10 (thymosin beta 10)
- RPS19 (ribosomal protein S19)
- GCNT3 (glucosaminyl (N-acetyl) transferase 3, mucin type)
- PABPC1 (poly(A) binding protein cytoplasmic 1)
- RPS8 (ribosomal protein S8)
- SCD (stearoyl-CoA desaturase)
- LOC102724023 (glutamine amidotransferase class 1 domain containing 3B)
- WASF2 (WASP family member 2)
- ACTN4 (actinin alpha 4)
- FRY (FRY microtubule binding protein)
- RPL23 (ribosomal protein L23)
- PDIA3 (protein disulfide isomerase family A member 3)
- RPLP2 (ribosomal protein lateral stalk subunit P2)
- BPTF (bromodomain PHD finger transcription factor)
- CYP3A5 (cytochrome P450 family 3 subfamily A member 5)
- N4BP2L2 (NEDD4 binding protein 2 like 2)
- AGR2 (anterior gradient 2, protein disulphide isomerase family member)
- RPS3 (ribosomal protein S3)
- TPT1 (tumor protein, translationally-controlled 1)
- GMDS (GDP-mannose 4,6-dehydratase)
- CCSER1 (coiled-coil serine rich protein 1)
- ITPKC (inositol-trisphosphate 3-kinase C)
- EIF4G3 (eukaryotic translation initiation factor 4 gamma 3)
- ABCC3 (ATP binding cassette subfamily C member 3)
- ACTG1 (actin gamma 1)
- ZMYND8 (zinc finger MYND-type containing 8)
- SERPINA1 (serpin family A member 1)
- EGR1 (early growth response 1)
- RPL13A (ribosomal protein L13a)
- RPS12 (ribosomal protein S12)
- AKAP9 (A-kinase anchoring protein 9)
- TBL1XR1 (TBL1X/Y related 1)
- RPS13 (ribosomal protein S13)
- RPS11 (ribosomal protein S11)
- NECTIN2 (nectin cell adhesion molecule 2)
- SNTB1 (syntrophin beta 1)
- TAX1BP1 (Tax1 binding protein 1)
- GCC2 (GRIP and coiled-coil domain containing 2)
- ANXA2 (annexin A2)
- TMC5 (transmembrane channel like 5)
- SLC45A4 (solute carrier family 45 member 4)
- JUP (junction plakoglobin)
- PRKN (parkin RBR E3 ubiquitin protein ligase)
- RSF1 (remodeling and spacing factor 1)
- KLF3 (KLF transcription factor 3)
- RPL35A (ribosomal protein L35a)
- RPL28 (ribosomal protein L28)
- RPS23 (ribosomal protein S23)
- BAIAP2L1 (BAR/IMD domain containing adaptor protein 2 like 1)
- RPS25 (ribosomal protein S25)
- AGAP1 (ArfGAP with GTPase domain, ankyrin repeat and PH domain 1)
- NSMCE2 (NSE2 SUMO ligase component of SMC5/6 complex)
- DNM2 (dynamin 2)
- MAML3 (mastermind like transcriptional coactivator 3)
- GFPT1 (glutamine--fructose-6-phosphate transaminase 1)
- AHNAK (AHNAK nucleoprotein)
- HM13 (histocompatibility minor 13)
- P4HB (prolyl 4-hydroxylase subunit beta)
- CUX1 (cut like homeobox 1)
- PCED1B (PC-esterase domain containing 1B)
- RPL37A (ribosomal protein L37a)
- DIAPH2 (diaphanous related formin 2)
- RPL31 (ribosomal protein L31)
- RPL34 (ribosomal protein L34)
- PRELID2 (PRELI domain containing 2)
- RPS16 (ribosomal protein S16)
- RHPN2 (rhophilin Rho GTPase binding protein 2)
- HDLBP (high density lipoprotein binding protein)
- CANX (calnexin)
- SAMD12 (sterile alpha motif domain containing 12)
- PKM (pyruvate kinase M1/2)
- KRT20 (keratin 20)
- TMTC2 (transmembrane O-mannosyltransferase targeting cadherins 2)
- KRT19 (keratin 19)
- PATJ (PATJ crumbs cell polarity complex component)
- NAALADL2 (N-acetylated alpha-linked acidic dipeptidase like 2)
- FNDC3B (fibronectin type III domain containing 3B)
- RPS27 (ribosomal protein S27)
- MUC5AC (mucin 5AC, oligomeric mucus/gel-forming)
- ASTN2 (astrotactin 2)
- GOLGB1 (golgin B1)
- RPS17 (ribosomal protein S17)
- MLLT3 (MLLT3 super elongation complex subunit)
- STK24 (serine/threonine kinase 24)
- S100A6 (S100 calcium binding protein A6)
- RPL27A (ribosomal protein L27a)
- ELF3 (E74 like ETS transcription factor 3)
